Organism: Homo sapiens
Source: Harmonizome dataset NIBR DRUG-seq U2OS MoA Box Gene Expression Profiles
Set type: drug perturbation
Association: gene-drug perturbation associations by differential expression of gene following drug perturbation
Measurement: gene expression by RNA-seq

Increased expression (4):
RPS3, TIMP1, PFN1, LGALS1

Set: BE-65-HV88_0.01uM
Dose=0.01uM, Agomelatine, 5-HT2C Antagonists;Melatonin MT2 Agonists;Melatonin MT1 Agonists;melatonergic antidepressant targeting HTR2C, MTNR1A, MTNR1B (Novartis, 82148)
Link: https://pubchem.ncbi.nlm.nih.gov/compound/82148
